Gene list: LEFTY1
Species: Homo sapiens
Database: Harmonizome dataset LINCS L1000 CMAP CRISPR Knockout Consensus Signatures
Description: left-right determination factor 1. This gene encodes a member of the TGF-beta family of proteins. A similar secreted protein in mouse plays a role in left-right asymmetry determination of organ systems during development. Alternative processing of this protein can yield three different products. This gene is closely linked to both a related family member and a related pseudogene. [provided by RefSeq, Jul 2008] (NCBI Entrez Gene Database, 10637)
Link: https://ncbi.nlm.nih.gov/gene/10637
Set type: gene perturbation
Association: gene-gene associations by differential expression of gene A following perturbation of gene B
Measurement: gene expression by L1000 assay

Increased expression (250):
DHRS2, IFIT1, TNNT1, ID3, LCN2, ATP6V1D, KLK10, H2BC5, LGALS3, CEMIP, CADM1, SMAD3, KLK6, HSPA1A, ID4, GPRC5A, ABAT, CDKN1A, SERPINI1, IFI27, INHBB, RGCC, OAS1, KRT14, CTSH,
EVI2A, JUNB, EGR1, FOSB, LIF, CEACAM1, COBL, ISG15, INHBA, H2AC6, HACD3, CREB3L2, ACTA2, SPATS2L, NRCAM, TGFBI, TGFA, DEPTOR, RELB, MYRF, TP53I3, GDE1, C2CD2, S100A10, DNAJB9,
BAMBI, PDCD4, CRIP1, PKM, ARHGEF3, CEACAM6, ANXA1, CSGALNACT1, MET, SCGB1D2, CTSZ, ZBED2, SAMD9, RBM47, SP100, OPTN, MX1, TTN, KLK11, MYOF, ADD3, POLDIP2, STXBP6, KRT81, LBH,
OAS2, GOLT1B, TM4SF1, APOBEC3B, HSPA12A, RTN2, CTSS, SCEL, P3H2, SLC27A2, BIK, HLA-DQA1, ALDH1A3, IFITM1, H1-2, ALOX5AP, DUSP11, SGPP1, TPPP3, MTX2, MAL, CAPN2, NLRP2, SLC1A1, FGF13,
INPP4B, TNNC2, FOLR1, SLC14A1, ELMO1, VAV3, S100P, VAMP8, ABHD6, HERC6, SERPINB2, HLA-DRA, WIF1, E2F2, ANXA3, ATXN1, OLR1, RRS1, KLK7, KLK5, COL11A1, KRT23, ANTXR1, IFI35, WDR7,
MAMLD1, EGR3, SULF1, ALOX15B, ZMAT3, MOSPD1, PLPP1, CHD7, MAP1A, ARID4A, CD9, ETHE1, DHX32, NCF2, TCN1, PAK1, CCL18, NMD3, PKP4, TNFSF10, EMX2, ZNF277, C1QL1, CAST, LRRN3,
YPEL5, CKM, PFKP, THBS2, BMP7, CALB1, KCNN3, SSX1, CREG1, CRIPT, SLC16A4, RSL1D1, CDA, UGT8, LYPD1, HSPB8, CD70, AP1S1, NEBL, CLNS1A, MYO1C, YIPF5, DNM1L, SLC2A5, ALDH3B1,
CAMK2N1, DAZAP2, LMCD1, GRAMD2B, OLFML2A, SIK1, KLF9, TPD52L1, MNAT1, COTL1, PLCB1, PRTN3, RBPJ, LXN, SPRED2, MYL1, FSTL3, ASS1, HSD17B12, ANXA2P2, STAM, DCBLD2, BHLHE41, CYP2J2, SLC6A14,
SST, KYNU, ITM2C, LEF1, RAB11FIP1, IFIT3, SNAPC1, ATP6V0E1, CD59, TRIM22, CD74, SNX10, PADI2, PDCD10, P4HA2, CLTB, PIEZO2, TCAF1, LSM1, EXOSC4, PTBP3, TSC22D1, STK38L, PLK2, FERMT1,
PHLDA1, CLDN8, PON2, PRSS23, PRSS21, MAPK1, RTCA, STC2, DNM3, LAMC2, MUC16, GSN, PSAP, CYP1A1, IFI44L, SMPX, ITGAV, S100A6, PEX2, MAGEA12, MVP, PCSK1N, ARL4A, CIAO2B, CCK

Decreased expression (250):
CA2, DNAJA3, SSBP2, SPINK2, MMP1, CXCL14, ACAT2, HOPX, SERPINB9, LYZ, LGALS13, TFPI, IGFBP1, PLXNC1, GSTM3, BEX1, TSPYL5, CHI3L1, EIF5A, CILP, CCL19, NRN1, AKR7A3, TMEM176B, SLC27A3,
HMG20B, CXCL9, SPON2, FASN, CIAO3, COL1A2, RPS4Y1, MFAP2, TUBB6, FBLN2, FSTL1, AEBP1, PITX3, DAPK1, CXCR4, ERBB2, HEATR1, TIMM22, TGFB1I1, MMP9, LOXL1, ZNF160, HELLS, RFNG, PLEK,
TUBGCP3, ZNF512B, BAD, CD40, SLC7A1, TMEM158, CDCA4, MBOAT7, FBXW12, IL7R, MS4A1, GBP1, A2M, TCF7, MXRA8, PLCB3, ADH1C, ANKRD10, REEP1, EPCAM, IDO1, COLEC12, LBR, GAL, GRB14,
DDR2, CD300A, PRKAR2B, DNMT3B, FGFR1, ADAMDEC1, H2AZ1, MTUS1, ZNF83, ISYNA1, UGT2B15, INSM1, ADH1B, MMP12, CROCCP2, MTCL1, LAT2, ALDH1A1, ATG4B, CPVL, PTGDR, CPS1, GUCY1A1, NTS, CXCL2,
CELF1, MREG, C4BPA, CTNNAL1, PDGFA, CYCS, DCHS1, DGKZ, EFEMP2, SERPING1, RGS1, DCLK1, TMEM63A, C2CD5, SH3BGRL, PLXNA1, CXCL13, SRC, ZMIZ1, FADS1, DUSP6, PRR11, GJA1, GTSE1, HNRNPD,
COL3A1, RAB25, AKR7A2, CDO1, PPP4R1, DEK, CEP170B, BCHE, TBCD, CYP27B1, MTA1, NADK, HAMP, LIN28A, BANP, MFAP4, COL1A1, SKIC2, MFAP5, C1R, ZNF264, NID1, ZCCHC14, MBD1, MYH10,
TBC1D4, MSANTD2, DENND2D, CYP2C18, HAUS2, AKT1, MMP7, TRAF5, GUSB, PNKP, NSD2, CCNB1, SCAF4, TNFSF4, PLTP, EFNA5, IMPA2, RFTN1, CARD8, FARP1, PNISR, F2R, COL6A2, MYBL1, PXDN,
MAOA, NEK4, CAND2, ADGRG6, RGS5, ALB, FGL1, AXL, COL6A3, IPO9, SELENBP1, PARP1, MST1, DIP2A, CD302, MELK, SLC43A3, VCL, OLFM1, INTS1, HNRNPL, PHC1, LSS, CENPE, TCL1B,
CLGN, LOX, VPREB3, ITPR3, PDLIM2, FBP1, ENPP1, FGG, SLIT2, CHERP, HOXB2, MRPL9, EMP3, WWOX, ITIH3, LPCAT1, ATP8B1, FBN2, STT3A, FANCG, GATA3, AGTR1, CHST7, ENO2, PLEKHA5,
NNMT, PLOD2, CSTA, AMT, MSL2, FCGBP, UBE2S, ARGLU1, NQO2, GANAB, PTBP1, RAPSN, IKBKE, GCH1, SLC17A9, IRX5, CDK10, ANXA10, KRT19, TNFAIP6, NEAT1, DVL1, SLC25A6, EFNB2, ARHGAP29
